# PCDHB5

Organism: Homo sapiens
Source: CM4AI KOLF21J CRISPRi Gene Perturbation Atlas, Harmonizome

Up-regulated genes (262):
ACKR3, ADGRL1, ADIRF, AKR7A3, AMBP, ANKRD2, ANKRD31, ANKRD62, ANKS4B, ANXA13, APOBEC1, ARHGEF12, ARL14EPL, ARRDC5, ART4, ASIC4, ATP5F1C, AVPR2, BBS4, BFSP2, BHMT2, C1orf146, CABCOCO1, CABP5, CAPN9,
CARD16, CARD9, CASP5, CCDC116, CCDC90B, CD160, CD300H, CDH4, CDKN2A, CEBPA, CEL, CEP44, CHCT1, CHRNA10, CIMIP4, CIROP, CISD2, CLCNKA, CLDN22, CLDN24, CLEC20A, CLEC2A, CLGN, CLIP2, COL6A5,
CPM, CPZ, CRMP1, CRYBB2, CRYGB, CTAGE9, CTSE, CYP2F1, CYP2J2, CYP2W1, DBT, DMRT1, DNAJB14, DNAJC11, DPCD, DQX1, DRC5, DYRK4, EBF1, EBF2, EDDM3A, ELP6, EPRS1, ERICH6B, F13A1,
FAM177B, FAM90A24, FATE1, FAXC, FBXO28, FCER2, FGF4, FGFR4, FLOT2, FOXK2, FRMPD1, FRRS1, FYB1, GJC2, GOLGA4, GPR142, GPR83, GPR85, GYPB, GZMA, HAMP, HCRT, HDHD2, HIF1AN, HMX1,
HNF1A, HRH1, HRH4, HTRA3, IFNGR1, IL18R1, IL1A, IL21R, IL23R, IL6, JADE3, JAML, KCNE1, KCNJ5, KCNJ8, KCNK12, KDM4C, KIF4B, KLF1, KLHL29, KLHL6, KLK12, KLK3, LCP2, LMOD3,
LMTK3, LOC124903372, LRRC43, LTF, LYLDT1, MANSC1, MCHR1, MDGA2, MMP10, MOS, MPP4, MROH8, MSANTD1, MTMR11, MYEOV, MYH6, MYL7, NANOS2, NDP, NEUROD1, NPHP1, NPIPA8, NPS, NR1H4, NRK,
NSG1, NWD1, OCA2, OOSP1, OR1A1, OR2AT4, OR51B5, OR52E5, OR52N5, OR56A1, OR8D4, PCDHB13, PCDHB14, PCDHB4, PCM1, PCNA, PDE4C, PF4V1, PGM5, PHYHIPL, PIK3R6, PKNOX1, PLA2G4E, POLR2J3, PRB1,
PRG4, PRH2, PRR20G, PRR4, PTGDR2, RABEP2, RAC3, RASSF6, REXO2, RGS11, RGS17, RIMBP2, RMDN3, RNF227, RNMT, RPL27, RSL1D1, RSPH4A, RSPO2, RSPO3, RXFP1, S100A16, SAC3D1, SCAMP5, SCARA5,
SEC13, SERPINB7, SESN1, SLAMF1, SLC24A5, SLC31A2, SLC45A2, SLC6A13, SLC7A13, SLFN14, SNX6, SPATA31H1, SPEF1, SPINK4, SPMAP2L, SPMIP3, ST6GALNAC1, STING1, SYNM, TBX10, TDRD9, TIMP3, TMEM86B, TMIGD2, TMPRSS4,
TNIK, TNNI1, TOPAZ1, TRMT2A, TRPV5, TSHR, TSPAN19, TTI1, TTLL8, UBE2U, UCN, UGT2B7, UNC45B, USH1G, USO1, VCX, VEGFC, VIT, VSTM1, VTCN1, WBP1L, WFDC8, YIPF7, ZCCHC7, ZCCHC9,
ZEB2, ZIC4, ZNF329, ZNF541, ZNF593OS, ZNF687, ZNF747, ZNF771, ZNF787, ZNF80, ZNF846, ZZEF1
